Organism: Homo sapiens
Source: Harmonizome dataset NIBR DRUG-seq U2OS MoA Box Gene Expression Profiles (part 2 of 2)
Set type: drug perturbation
Association: gene-drug perturbation associations by differential expression of gene following drug perturbation
Measurement: gene expression by RNA-seq

Decreased expression, continued:
TMEM106C, PARVB, SYNGR1, SMIM10L1, PPIA, PJA1, SPC25, C19orf33, CYB561D2, DCTN3, PRXL2B, COX14, RPL37, CD320, TMPO, PON2, DPYSL2, GSN, ATP5PO, PDCD2, C1orf122, CLSPN, TMED9, RAB34, PDIA4,
PEMT, SOX4, SSR4, CIAO1, THAP11, IDH2, MSMO1, SNRPC, EIF4E2, CNPY4, PGM1, CYTL1, DYNLRB1, HMGN3, IRAK1, NIPSNAP1, CD81, NDUFS7, RPL15, ADAMTS12, KPNB1, MVP, ANXA8L1, SVBP, HERC2,
HACL2, CEBPZOS, MZT2A, LCMT1, RANBP1, SH3BP4, SEPTIN11, DYSF, NLRP2B, MAP4K2, NXN, DUT, KCNN4, EIF2B1, TNNT2, TMEM203, SLC1A4, TMEM179B, MBOAT7, MRPS16, RPSA, ECI1, TPST2, TLN1, PRIM1,
SERPING1, SHMT2, SPPL2A, DIPK1B, RMND5B, DCPS, PYCR1, RPL29, AP4M1, SNRPD2, LMBR1, S100A2, IDH1, CAP1, MOGS, P3H1, UXT, DNAJB1, MAGED1, ABHD12, ECHS1, DUS2, PLAUR, LDHB, OIP5,
NPDC1, TACR1, BACE2, ERGIC1, MRPL20, FKBP1A, TOP1MT, KNOP1, EPDR1, CTXN1, GLT8D1, TMED3, HYAL2, CDC20, TMEM177, TTLL12, SNX21, TP53I3, MCM4, PLPP2, PDPN, VDAC1, RPL21, EDF1, CST3,
LHPP, NAA38, RSAD1, TIMM8B, CAV1, ILF2, FHOD1, GPRC5A, NHP2, PTOV1, IPO7, NEURL1B, TUSC1, ALDH1B1, SERBP1, S100A4, SUMF2, DFFA, GTPBP6, SYTL3, JOSD2, OST4, C11orf68, GEMIN4, LDLRAP1,
GRK6, RCCD1, PDCD5, ATP5F1A, ZNHIT1, STARD7, PLXNB2, ZNF749, ST3GAL2, RPL10A, PARP1, HNRNPA3, RPS13, SPATC1L, XRCC6, SPECC1L, ETHE1, CDC123, PSMG3, SLC7A11, ANXA11, COMMD6, TKFC, TNS3, DNAJA1,
MKNK2, HSPBP1, PSMA7, CTNNBIP1, SRP14, TRMT2A, CALM2, HNRNPA0, CRIP2, A1BG, MESD, RNF103-CHMP3, TRIAP1, KIFC1, EXOSC2, OCIAD2, PSRC1, AP2M1, FOXF2, CTSC, C1QTNF2, SSR3, NFE2L1, STOML2, EIF2AK4,
KDELR1, RPL6, SH3BGRL3, DNLZ, SMAD3, CAVIN1, DSCC1, GLIPR2, SSBP4, THAP7, PET117, PRAME, C1QL1, INTS10, NES, PSPH, CMTM3, MVB12A, BOP1, BMERB1, CCDC51, UCK2, FAM89B, FXN, SF3B5,
GNPTAB, RAB7B, STX10, VKORC1L1, MARVELD1, RTL10, SCRIB, S100A9, FKBP9, IGFBP5, HSPA5, PROCR, SSNA1, C1orf174, GAPDH, SEL1L3, MMACHC, TIMP2, PDF, CHCHD2, RUNX2, CFH, DPEP3, MIIP, HNRNPD,
FAAP20, PMPCA, AK1, NAB2, MFAP2, PRAG1, ELFN1, IL10RB, EFHD2, AP1S1, FZD2, NEIL2, PLOD1, GXYLT2, JMJD8, DEK, NUDC, RHEB, TRMT112, ZMYND19, HMGB2, MAGED2, MCM5, ARHGEF39, DEPP1,
B3GALT6, FAHD2A, SPC24, BRK1, GNAS, RCAN3, ATP5MC2, DGCR6L, MRPL16, NUTF2, SNU13, ABHD10, MPST, RRP7A, C15orf61, EIF5AL1, EID2B, C2orf68, ANP32A, PRPF31, SNX7, RAP2B, TPD52, CCNA2, TXNRD1,
LRRN1, NCF2, MYC, ALDH3A2, EIF2S3, CCNG1, DKC1, SERPINB6, NDUFB1, SDC3, FTSJ3, PRKDC, CSK, SRSF9, POLR2J, FES, EPHB6, EHD2, GLI2, MAP1B, GGH, SMCO4, AHNAK, ATG10, MPLKIP,
AKR7A2, GEMIN6, TUBGCP3, ZDHHC12, DST, ZNF599, CCDC85B, PDZD2, SMARCB1, EHBP1L1, MED22, DHRS4L2, PRRX2, MMP2, MTHFD1L, RTN4R, RPL35A, L1CAM, EXOSC7, RECQL4, TEX264, AKT3, LRIG1, MRC2, IFITM3,
ZNF511, RPS12, AURKB, SMYD2, RTL8A, VARS2, LAPTM4B, NPC2, G3BP1, FIBCD1, ARF5, BLM, KISS1, ANTKMT, NPRL2, LAMTOR4, PRELID1, PRPF19, CTSH, HCFC1R1, PRAF2, LINC02762, STMP1, TMSB10, FAM120C,
ANAPC11, ANAPC15, EDARADD, COX6A1, NSG1, EI24, AGTRAP, MANEAL, TMEM123, E2F1, SLC66A2, RPS10-NUDT3, WASHC5, TMEM98, CACYBP, TGFB2, ARLN, KCNG1, CDK6, NQO1, KIAA2013, RRM1, ATP5F1D, MPHOSPH6, ANKRD13D,
ZFYVE19, MN1, HAGHL, MRPL52, S100A6, MRPL24, POC1A, PRDX3, KCNH8, FADD, RGS19, NIN, SCO2, MTLN, NPM3, HMCES, NIPSNAP2, AHSA1, TUSC2, APMAP, LYPD6, SEMA7A, CCNY, P3H4, PFKL,
CDCA7L, MAB21L4, EDN2, ZNF71, SYNJ2BP, PPP1CC, CSDE1, MAT2A, SSH1, COMTD1, WWC3, GSTK1, AIFM2, SLC12A9, BIRC5, MRPS25, SDHAF3, SLBP, CDKN2C, FTSJ1, PARK7, TXNDC5, PPDPF, RHOBTB3, TRAM1,
THEM6, RPS3A, FIBP, CISD1, LGALS1, SNX18, RNF144A, AKIP1, PCBP1, CCDC142, METTL9, SRD5A1, C16orf95, NME1, TRADD, CKLF-CMTM1, PEBP1, TMEM53, COPS9, UBL5, COX7A2L, CZIB, GSDME, ATP5MF, COMMD9,
PDAP1, COL4A1, OGFOD3, MAPK12, KXD1, PRDX5, CINP, MRPL54, SYT17, PRPS2, BOLA3, IQSEC2, ITPKA, TUFM, NF2, FANCG, MRPS18B, TLE1, UBTF, DCTD, BLOC1S1, NUCB2, FAM241B, SPARC, SERTAD4,
DHRS4, ANP32E, POLA2, HDAC2, SHCBP1, MRPL23, PGAM5, MYCBP, TMEM255B, AMPH, DLL3, KCTD15, TBC1D24, PHB2, TXNDC12, ADH5, CHTF18, RPL3, ATP1B1, CCDC74B, SAMD1, CSNK1E, SELENON, KIF20B, ADI1,
MCRS1, NDUFA11, HMGA2, C12orf57, BDH1, UBE2L6, PCK2, MMP14, TMEM11, CCL26, GPM6A, ANKRD39, CLPP, PNKP, C19orf12, KNSTRN, TNFAIP1, GTSE1, CNOT7, ARRB2, ANXA1, NFIB, NTPCR, TPGS1, NDC1,
PPM1M, ZFP36L1, PLCB3, EIF4EBP2, NLE1, SOAT2, NUDT8, GMPPA, RBIS, MCM7, TMEM107, MAP4, SMAD6, DALRD3, RTF2, SEC13, GTPBP3, SDF2, COASY, RBMX, CMTM8, NT5C3B, ITGA3, NMT2, ETFB,
MTFP1, ARPC4-TTLL3, MED16, CDT1, BMP1, SDF4, RMI2, RPP21, MGAT5, CDK14, TCFL5, C19orf81, TLCD3A, CHMP6, SRR, PRR5L, ZMYM3, NUBP2, CDYL, DTX2, HMOX2, SCAP, REX1BD, FBXW2, BLOC1S6,
CYBC1, DYNLL2, P4HB, CASTOR1, CEP78, DDX54, PARP2, EEF1AKMT4, CLDN4, PDLIM4, NRSN2, RPS27A, ESPL1, CBY1, JADE1, SMARCD1, EMB, TK1, KAT2A, NONO, MRPL43, BCS1L, NUDT14, GUK1, ITGB1BP1,
COX7C, PPM1F, NAT14, JRK, PLSCR3, MRFAP1, BCAP31, PRICKLE2, TMEM50B, CENPS-CORT, SUN2, FAM171A1, GTF2H5, ALDH16A1, B4GALNT1, TCEAL2, ENDOD1, SERP1, RPUSD1, TGFBI, SH3RF3, RNF220, METRNL, SNX5, TACO1,
SLX1B, EML3, ACTG1, RABAC1, GPS1, ACTN1, EIF3F, NT5C, PNPLA6, VPS26B, TP73, RIOX2, UBE2G2, SRI, CBX3, RPL26, ANKRD52, PCYT2, BNIP3L, CPOX, SLC25A1, C6orf89, RHOBTB1, EEPD1, BCKDK,
SRSF5, PSMB4, MRPS27, SSR1, NIBAN2, PARVG, HMGN4, TTC39C, NSFL1C, SRPX, AK4, RNF41, CCNJL, CDC42SE1, MAF, RPP25L, MYDGF, BRICD5, SPAG5, BORCS5, MTFR1L, AP3M2, C5orf46, C1orf216, DHPS,
EIF2S2, GGCT, VTI1B, CCDC127, TRIM32, NTAN1, RAI14, TBC1D7, TMEM141, IGSF9, CA12, SPTB, RAP1GDS1, CD9, STRA6, ATL3, JPT2, PYCR3, OXA1L, CEP250, SPATA33, FLOT1, MAPKAPK2, PPOX, ZNF544,
UNC45A, TMSB15C, DROSHA, MBD5, PHF10, SLC35D2, XBP1, CDC6, GNB1, ZNF706, WNT5B, KCTD20, LAMA5, SLC33A2, SPSB1, C1QBP, NCOR2, CBX1, MYO19, SH3D19, KAT8, MFAP3L, SPRYD4, ELAVL1, ZNF704,
PAPSS2, LRPAP1, INHBA, ELAC1, ADORA2B, CHAC1, NR2F6, MXRA7, HDGF, SNAP47, LSM6, MICALL1, TGFB1I1, SLC2A4RG, NUDT21, SH3BGRL, TCOF1, TNS1, ADGRD1, CITED2, SMARCA4, SPAG7, CMTM7, DPCD, FANCA,
CASP6, ACOT13, MPZL1, F12, NDFIP1, PPP1CA, TSR3, MOB3B, TUBGCP2, LMNB2, DCAF16, AKR1A1, TNRC18, GMDS, MAST4, AHCY, ARHGEF26, GNB1L, CTPS1, PDE7A, ZBTB42, GAMT, GLB1, ANKS6, TNFRSF1A,
MRPS2, THTPA, TIMELESS, MIEF2, RSU1, CENPT, IGF1R, FSD1, NDUFB6, CNPY3, ERH, WDR5, TKT, JUND, DYNLT1, SMPD1, PCYOX1, RAB6B, GADD45GIP1, CALCOCO2, MAZ, TALDO1, RASSF4, RIMS3, TMEM250,
C19orf53, EPB41L1, WDR4, RNASEH1, COX4I1, CCDC102A, COMMD7, METAP1, ST3GAL4, VSIG10, SELENOF, MGMT, SLC1A5, MMP24, SYDE1, ERC2, DUSP22, FUCA2, OGFRL1, POLR3E, PGLS, CNN3, TRIOBP, SIGMAR1, NUDT15,
WWOX, SPCS3, RPL36A, DNAJC15, NHSL2, SF3B2, MYPOP, PCOLCE, RABGGTA, CAMK2N1, RAB26, RAB15, GSTP1, TM4SF1, SIRPA, KRT8, LRRC47, SZRD1, ZFP64, LY6E, MRPS14, KATNAL1, LAMTOR1, PRRC1, SERPINE2,
ENDOG, PAFAH1B1, MEA1, CCM2, MRPS7, XPNPEP1, SRP9, METTL4, BTN3A3, SSR2, MARCKSL1, JTB, ST6GALNAC5, CDPF1, C1orf35, DYNLL1, SLC50A1, UNG, HDDC3, CCT4, OXLD1, SNX17, CALB2, PHETA2, SLC6A9,
ABHD14B, MIB2, TBL3, MRPL37, DDX41, PPP2R1A, SPACA9, MYO9B, NAA10, PRR11, LRR1, RPL36AL, OGDH, NCAPD2, TSLIG3A, TBC1D14, BEST1, HMGB1, PLCD1, RAB40C, DPH5, PPP1R26, STRADA, BANF1, C6orf15,
PRDX2, TRIM28, PCDHGA1, WDR54, PSMD2, FAM20B, CCDC12, WNT6, BMP7, ALOX5, CCDC9B, TMEM9, PHLDA1, SLC67A1, FHL2, SLC22A17, CUL4A, EXOSC4, AP2A1, NINJ1, TMEM120A, ANXA5, ZBED11, FAM47E-STBD1, VANGL1,
DTD2, MTFMT, EPB41L3, DDX23, B4GALT7, TEDC1, DARS2, FZD1, BOK, COMT, COL5A1, SMYD3, FANCI, HSD11B1L, SDHAF2, TMEM186, SVIP, ETV2, TIPE1, MAGEH1, TPM3, TRIM16, KCNK1, GATB, ISCU,
SDHA, APOL1, GNAI2, CROT, DNPEP, C1orf21, PPAN-P2RY11, ADCY8, CCNF, SLPI, UBE2I, NAE1, FTH1, PSME1, RFTN1, PYM1, RSL24D1, KCNC4, MND1, AFG3L2, RIPOR2, EHMT1, NPM1, PPM1A, ERI3,
KLF13, TCF7L1, RNF166, RAVER2, DAB2, TUBB2B, TMEM158, UBXN11, RCC1, PLEKHG3, NFIA, MRPL19, TIMM8A, SNUPN, DDB2, MLLT11, SNRPE, ZNF248, FBL, ABLIM1, SDHAF1, C1D, TWIST2, ARHGAP11A, CARM1,
MZT1, EBNA1BP2, EPHB2, CIB1, PDE4A, SRD5A3, LBHD1, FAM234A, POLDIP2, USP34, TRIM7, BMPR2, PAX5, NACC2, NEK7, PLAC9, WBP1L, EFNB3, FDPS, VPS4A, CCBE1, COA1, RARRES2, FOCAD, GNAZ,
C12orf76, MPHOSPH9, COL1A1, BABAM2, DKK3, SLC38A2, JMJD7-PLA2G4B, CSTB, FOLR2, FAM120A, INSIG1, FAAP100, RPL39L, ILF3, SMIM20, MTAP, UQCC1, SMIM8, MAPK9, TMEM147, DGCR8, HDAC11, PHC2, MKI67, TRIM56,
ORC3, FDXR, RHOT2, ZBTB45, GXYLT1, PTGFRN, SALL2, PLCE1, MSRB1, UBE2F, CASP3, DHRS1, FRMD5, HENMT1, CAMK1, SNTA1, CCNI, VPS72, HECW1, TRAPPC2L, PCDHB5, NOP10, SLC44A1, SLC27A5, BRD3OS,
GNG5, ALKBH7, DNAAF5, SNRPG, FKBP4, TRABD, C6orf136, QPRT, YWHAH, NEIL3, C1QTNF12, GUCD1, OTULIN, COQ4, STK25, TENM2, ACOD1, ADA, GALK1, GRPEL1, GEMIN7, MORF4L2, PARP12, TRIP13, CCDC152,
ERAL1, B4GALNT4, UBXN2A, PPP5C, GLG1, TRIM14, PSAT1, MYL2, POLR2E, PRTFDC1, BET1L, CCDC43, WRNIP1, DLST, GPC4, CRADD, PPP4R1, CSE1L, CKB, SLC29A1, ADAR, PIP4K2B, ZNF593, SLC25A19, COPZ2,
LPCAT3, CYFIP2, MDFI, KDELR2, ACOT7, MED11, GOPC, PSMB9, HSBP1, FANCF, SNRNP70, TMEM271, SYNJ2, CENPA, SEPTIN9, TM7SF3, PNPT1, AIFM1, HS6ST1, JARID2, FECH, CHST3, CDC42SE2, PKIB, SHARPIN,
KHK, AGPS, STARD4, DDX51, PXDN, AQP11, NR2F2, YBX1, SPEG, ERBB2, LCTL, APEX1, QSER1, LMO4, HEXD, TMEM69, DHRS13, CCT6A, HIBADH, MCF2L, TOR2A, SUN1, UPF3A, MBOAT2, GNAI1,
PIR, VPS45, ZNF404, GNL3, CEP131, PTGES3, BCL2L1, SLC38A10, WARS2, ADD3, SEPHS2, CD151, RTKN, HILPDA, POLE2, TBC1D2B, RFC5, PPP1R7, TUB, MCUB, STAC, TBC1D9B, PKN1, AARD, DAAM2,
GINS4, ANKRD9, TMEM218, EFEMP1, CTBP1, NAP1L4, ZNF83, CDC42, NUDT22, NEFL, PLA2G12A, KHDC1, JDP2, PATZ1, NR2C2AP, XRCC3, VPS35, ARF3, EXOSC5, GPAT4, CTSZ, C11orf71, STK24, ERCC3, NCK2,
LMAN2, MTHFD2L, ALKBH4, ADORA1, MIS18A, LNP1, MRPS21, TOPBP1, PCBD2, COLGALT1, PTPN14, MAF1, RRBP1, PAQR8, JPH3, SAMHD1, LOXL2, SPCS1, LAMTOR5, MAGEA8, COL8A1, CHCHD5, PHLDA3, PDLIM7, STIMATE,
SFXN1, DDX17, SLC35D4, FIS1, RPN1, GPRIN1, TSKU, CDH2, MAP3K6, DEXI, FLRT2, ACOT4, GNB2, RAB11FIP4, MYH10, NDUFV2, NDUFAB1, SOD2, EXTL3, DBN1, DOCK5, UBASH3B, HSDL2, STAB1, CNN2,
ARL6IP5, NUDT1, TK2, C5orf24, ZNF428, ATXN10, LDOC1, THRB, FOXM1, NBEAL2, LFNG, ADCK2, ENC1, CAPNS1, XPC, CBFB, PLS3, NUDT16, NDUFS8, STK39, AP3S1, MYD88, MRPS33, RBMXL1, TTC3,
TRIM25, DYRK2, FAM162A, HOOK3, SLC39A11, PPCS, MYBL2, PPT1, CCNO, KCNMA1, TCF7L2, MDFIC, FAM156B, TRIB2, HRAS, APPL2, ORAI2, UAP1, SOWAHC, ATMIN, C18orf32, NSDHL, CENPH, POLR2F, CLEC11A,
GNB5, XAGE1A, NBDY, COG5, COL13A1, DNASE2, SLC7A5, STUB1, ATP5F1C, DCLRE1B, SLC40A1, AURKAIP1, B4GALT1, HES6, SH3GLB1, KANK2, YPEL1, DUSP9, BCL11A, TTYH3, ATP5PD, IER3, TBCD, OTULINL, EPB41L4B,
STARD8, C11orf24, SPTLC2, FBXO2, RUNX1, DHRS7, CXXC1, MRPL4, MRPS10, OGDHL, ZNF174, ZNHIT3, ORMDL3, IGF2, GTF2E2, DNM2, GALNT10, BCAT2, LRRC45, CSTF2, AMOTL1, SNF8, PHLDB2, CD46, DCUN1D2,
SHROOM3, FAM111A, CORO2A, SMAGP, DCD, AKR1B1, NUCKS1, FUT8, HOMER2, PRPF8, HNMT, CRLF1, HIRIP3, SLC39A3, NIPSNAP3A, LRIG3, GRB10, OSGEPL1, ENOSF1, MRPL46, GNG11, POLR2G, RAB31, CHAMP1, FOXS1,
COA4, TTF2, PRKD2, ZNF239, ARSI, GRID1, B9D2, MLXIPL, DZIP1, LDHA, NCAM1, CSKMT, PMM1, CMC1, CTSB, MAGED4B, POLD2, EIF3I, SORBS3, CHAF1B, UBLCP1, SSX2IP, YWHAQ, ASRGL1, TMBIM1,
BTBD3, EIF6, C15orf40, CDS2, PLOD3, UBE2J2, CRMP1, RAC2, HOXC11, OSBPL10, STX7, SLC25A15, ALKBH5, SMPDL3B, GLRX5, TAF6, RELL1, HOXB3, ZCCHC10, GALNT14, NCALD, TLE5, SRXN1, SLC25A10, TIGD5,
WNT11, VLDLR, CLDND2, CD99, TSEN34, PID1, RNF135, ST20-MTHFS, CTCF, LMF2, SHISA5, MANF, NCAPH2, TCTN3, ADGRA3, COPS6, C17orf58, EGLN2, SOX9, POFUT1, HNRNPLL, OAT, MAD2L2, FASTKD4, PIGM,
EIF4G3, CDK2AP2, RTKN2, PODXL, ALDH7A1, LDLRAD4, C5orf15, NRBP2, BID, SGPL1, ZNF33A, SIPA1, C21orf58, LCK, EEF1D, GIT1, TMCC1, OGG1, RAB18, AEBP1, PXDC1, SAP30L, PDZD11, MYCBP2, LIMD1,
TMEM167A, HMGCL, TICRR, CDK16, PTGR1, FLOT2, DUSP18, ARHGAP29, BCL2L11, PPP4C, LAMA1, EIF2B3, ANTXR1, ENG, RHOF, ZNF354C, GNPNAT1, STAT3, ERCC6L, RRP1B, RXRA, THYN1, RNF126, BLOC1S5, SEC61B,
FGD1, CEBPD, DNAJC25-GNG10, RAP1B, NOTCH3, DCP1B, AFAP1L1, SPATS2L, PML, CENPI, POLR2H, CUL7, LYRM4, PIP4K2A, IGFBP6, MRTFB, HMGA1, FUOM, EME1, BRCA1, PIDD1, GTF3C2, UGDH, ARHGEF19, ZNF74,
KCTD3, TRAF5, NAGLU, SND1, BNC2, KIF13A, UBE2K, KREMEN2, TTL, HTATSF1, PLXND1, TMEM168, USP24, PRDX4, TMEM25, VTA1, DNAJC30, NIT2, NADK, NAXE, ETV6, EIF3B, TAF7, COPS7B, MAPK1IP1L,
INHBE, PFDN5, PSD3, SELENOK, NRM, GGCX, SUPT16H, PKMYT1, HYOU1, FBXW5, MRPL30, LRRFIP1, PRR5, RRAS, RPP30, HUNK, DPY30, EPHB4, ACAA2, FAT1, UBE2T, STX16, HEATR6, CCDC50, SLC20A2,
PDK2, RNASEH2B, RNPEPL1, RNF213, MMP23B, VAMP8, GLO1, MXD4, CCDC74A, C4orf46, TMEM161A, HMGB3, HDAC6, APH1B, SFXN2, MYL6B, HSP90AA1, CEP41, PNMA2, REEP2, NANP, USP13, CNIH4, THOC6, ST3GAL5,
FGF23, PSMD10, GPR39, RTN3, NELFE, GSTZ1, CHURC1, STAT2, KCNK6, POTEF, PLGRKT, COBL, TSHZ3, RIOX1, PEF1, FLYWCH2, ZDHHC8, CLPB, PTPRJ, PMVK, MAPK14, MDK, CRELD2, SNPH, ATPAF1,
RSPO4, ABHD14A, VPS29, RAB5C, ALAD, TCF15, PLAU, DTD1, ALG3, FOXN3, NIF3L1, USF2, PGAM4, TP53RK, ZC3HAV1, MEAF6, GLTP, UBR7, BABAM1, HEBP1, ATP5F1B, AUTS2, LIMK1, CERCAM, BEAN1,
RSRC1, AP1M1, DRD1, CENPVL3, DDX60L, RGS3, VCP, ATXN7L3B, BCAT1, RILPL2, CDA, HAUS4, PPP6R1, TIMM10B, ABCB9, SUCLG2, DCHS2, ARPC2, ALPP, TIMM13, WDR76, PCYOX1L, SNAPC3, CETN2, SH3PXD2A,
UBA52, IFNAR2, PSMA4, FAM50A, CUEDC1, ECHDC1, EHD4, MAVS, GOT2, RGMB, ASPHD2, CCDC107, URI1, ADCK5, CBX4, DPP3, KLHL5, GABRA5, MRPL9, APOBEC3C, STRBP, SLC35C1, NUP155, ABTB1, ZNF302,
GCLM, KPNA3, RPL4, TMX1, XPOT, PLPP3, ZSCAN18, CENPN, RABL6, ZSWIM1, SAMD11, OXSM, BCL7A, HOXB7, RNF24, HINT3, PTGIS, CDYL2, FAM168A, CDCA7, HSPB2, PSKH1, TUT4, HRCT1, ARHGAP31,
ALKBH2, MINDY4, ATP5IF1, CHD3, KIF11, RAB4A, FITM2, IDH3B, SC5D, CHCHD7, CSNK1G2, JMJD4, SMIM29, MRPL40

Gene list: AD-16-HL96_1uM
Dose=1uM, Nannocystin A, Elongation factor 1 alpha 1 inhibitor targeting EEF1A1 (Novartis, 132087316)
Link: https://pubchem.ncbi.nlm.nih.gov/compound/132087316
